GPR61 knockdown 96h HCC515
Homo sapiens, Enrichr library L1000 Kinase and GPCR Perturbations

Set type: genes differentially expressed after knockdown, knockout, mutation or overexpression of the named gene
Resource: https://clue.io/

Up-regulated or higher (300):
AAGAB ABCA12 ABCD2 ABHD8 ACTL7B ADAM3A ADAP1 ADGRE1 ADGRL3 ADISSP ADPRH ADRA2C AFG2B AGBL3 AGFG2 ALDH6A1 ALDOA AMELX ANKLE2 ANTKMT AP4E1 AP5S1 APOC4 ARR3 ASIC3
ATP12A ATP5PD ATPAF2 B3GNT1 BCL2L10 BRD4 BRD7 BRPF1 C2CD2L CACTIN CADM4 CADPS CASP2 CAV3 CBX7 CCDC57 CCIN CCL22 CCND1 CCS CD36 CDH7 CDKL5 CDR2 CDT1
CEP131 CFAP410 CHRM4 CHRNB4 CHRND CITED1 CLASRP CLEC16A CLOCK CNNM3 COL4A3 COPE CRHR2 CST8 CTAGE1 CYB561D2 CYBC1 CYLC2 CYTH3 DAPK1 DCAF11 DCAF15 DDX28 DELEC1 DMRT1
DNM2 DPP6 DPY19L1P1 DRD3 DUSP14 E2F2 EDF1 EIF3I ELK1 EMD EML3 EPHA4 EPHB6 EPN2 ERCC2 ESPN EXOSC8 FAM182B FAM184A FDXR FLJ21369 FSCN2 GALR2 GCM2 GDF15
GET3 GGA2 GLRA3 GOLGA2P5 GPATCH3 GPR4 GSK3A HCRTR1 HEXA-AS1 HHLA2 HIGD1B HNRNPAB HNRNPD HOXA11 HOXB5 HOXD9 HRC HRH3 HSPA14 HSPB1 HTR1D ID2 IER2 IGH IGHMBP2
IL12RB1 IL21R INTS12 IP6K1 KANSL1L KCNH4 KCNV2 KEL KHK KIF25-AS1 KLK10 KLK13 KNL1 LENEP LEPROT LHX6 LIAS LIPE LOC100127886 LOC100507284 LOC1720 LOC57399 LRIT1 LUC7L2 MAIP1
MAN2A2 MAP6D1 MAPK4 MAPKAPK2 MAST2 MCPH1 MEPE MGRN1 MGST2 MIIP MNMIP1 MRPS12 MRPS18B MUTYH MVK MYCN MYH13 MYH15 MYOD1 MZT2B NADSYN1 NCLN NCOA6 NDST1 NEMP1
NFATC2IP NKX2-1 NPM1 NPR3 NR2F6 NTRK3 NUP214 OGA OR3A2 OXLD1 PAN2 PAPOLB PBX2 PCBD1 PCDHB12 PDE6C PDE6G PDIA5 PDK4 PEX10 PEX16 PHKA1 PHLPP1 PIEZO1 PIK3R3
PKLR PKM PKMYT1 PMPCA PNKP PNPLA2 POLDIP2 POU3F3 POU3F4 PRDM10 PRF1 PRPH2 PRR34 PSMB4 PSMD5 RAD21L1 RAE1 RALBP1 RASA4 RBM22 RCL1 RFPL1 RHD RPH3AL RPL23AP32
RPP30 RRM1 RUNX1 S1PR2 SERPINA10 SGF29 SHH SLC27A5 SLC30A10 SLC39A8 SLC4A10 SLC7A11 SLC9A5 SOX1 SPATA31C2 SPO11 SPTLC2 SRSF1 ST6GALNAC4 SYCE1L SYDE1 SYNGR2 SYT2 TAF7L TBC1D19
TBC1D8B TBL1X TCF3 TEX12 TGFA THAP9 THOP1 TIGD6 TK1 TLX1 TMEM222 TMEM94 TMUB2 TNNT2 TP53 TRADD TRAIP TRIM38 TRIP6 TRPM2 TTTY2 U2AF1 UFSP2 ULK2 UNKL
UPK3A USH2A USP3 VCPIP1 VENTXP1 VPS13C WDR6 ZBTB20 ZBTB33 ZBTB48 ZBTB7C ZFP64 ZIC4 ZNF142 ZNF157 ZNF200 ZNF253 ZNF322P1 ZNF442 ZNF492 ZNF506 ZNF674 ZNF821 ZNF839 ZSCAN2

Down-regulated or lower (300):
ABI1, ACAP2, ACKR5, ACSL4, ADGRA3, AHCYL2, AKR1C4, ALOXE3, AMPD2, ANXA4, AOC2, AOC4P, ARHGEF11, ARHGEF15, ARSB, ARSD, ASMT, ATF6, ATN1, ATP6V1D, ATP6V1F, B3GALT4, BAGE, BOK, BTN2A3P,
BTNL2, C21orf91, C9orf40, CABP1, CACNA1F, CASD1, CASQ1, CATSPERG, CCDC186, CCDC28A, CCL27, CCT5, CD3E, CD40LG, CDC14B, CDC42EP2, CEPT1, CES2, CFAP298, CFHR2, CHMP5, CHRNB2, CMA1, CMAS, CNGB1,
COPS8, COX17, CRYBA2, CRYBA4, CSH2, CSHL1, CSNK1G1, CTDSP2, CUL5, CX3CL1, CYP20A1, CYP7A1, DCAF6, DDX1, DENND6B, DLC1, DNAJC24, DOC2B, DPH5, DPY19L4, DSCC1, DTX3, EBF2, EDEM3, EEF1AKMT2,
EEF1AKMT3, EFNA5, ELMO2, EPHX2, ERC2-IT1, ERCC4, ERICH1, EVI5, FAIM, FAM110B, FAM20B, FGA, FGD1, FGFR1, FLJ42627, FOXA2, FOXRED2, FRYL, GABARAP, GABRA3, GAST, GH1, GJB4, GLI1, GMNN,
GOLGA8G, GOLIM4, GPALPP1, GPATCH4, GPATCH8, GPR143, GPR45, GPRIN2, GTF2E2, GTF2F2, GZMA, H2BC11, H2BC5, H2BC6, H2BC7, H3C1, H4C8, H6PD, HACD3, HAND2, HBBP1, HIKESHI, HIPK1, HIVEP3, HPGDS,
HS3ST3B1, HS6ST1, HSP90B1, HSPB6, HUNK, ICOS, IL1RAPL1, ITGB1, IVNS1ABP, JPH3, KCNC2, KCNC3, KCNC4, KCNE1, KCNQ3, KHDRBS3, KIF1A, KIF5A, KLF15, KLHDC2, KLRB1, KRT32, KRT38, KRT85, L3MBTL1,
LDLR, LGALS2, LILRA5, LIMS3, LINC00574, LINC00652, LLPH, LRP12, LRRC40, MAGOH, MAML1, MAPK14, MC1R, MCC, MCOLN3, MOSPD3, MT4, MXRA8, MYL2, MYOM2, N4BP3, NEK1, NEUROD4, NEUROD6, NGRN,
NKAPD1, NLRP3, NOL6, NOS2, NPR2, NR6A1, NRCAM, NSL1, NTNG1, NUP133, OR12D2, OR2B2, OR2H1, OR7C2, OR7E19P, OSTM1, P2RX2, PADI4, PAH, PAPPA2, PCDHGA9, PCNX2, PEG10, PHF24, PHKG2,
PHLPP2, PHOX2A, PI4K2A, PIK3C2G, PIK3R2, PLAG1, PLEKHM1, PLTP, POMGNT1, PRB3, PRLR, PSG4, PSMD2, PSORS1C2, PTBP2, PTPN12, PXN, PYY, R3HCC1L, RAB35, RABIF, RASA3, RASSF9, RBBP9, RFX3,
RHBDF2, RIOK2, RMC1, RPS3, RPS6, RRN3, RSF1, S1PR1, SAMSN1, SARAF, SARS1, SCN2B, SEC14L5, SGK2, SKIC3, SKIL, SLC13A4, SLC24A2, SLC25A16, SLC25A40, SLC25A42, SLC35E2B, SLC35G2, SLC38A10, SLC4A8,
SLC66A3, SMIM2, SOS2, SS18, STK4, SYNJ1, TAAR3P, TACR3, TAF9B, TAS2R3, TBCE, TBX4, TCP10L3, TDP2, TEDAR, TEP1, TEX13B, TFDP3, TGFB2, TGS1, THBD, TMBIM4, TMED7, TMEM238L, TMEM39A,
TNFSF12, TNNI2, TPH1, TPP2, TRIM33, TRMT11, TTR, TUB, UBE2D1, UBE2L3, UCP1, USO1, VPS26C, VPS45, VPS8, WDFY3, WNT3, XIAP, XRCC4, YIPF6, ZFR, ZKSCAN8, ZNF410, ZNF549, ZPR1P1
